BRD-K22173206
Homo sapiens, Harmonizome dataset LINCS L1000 CMAP Chemical Perturbation Consensus Signatures

Set type: small molecule perturbation
Association: gene-small molecule associations by differential expression of gene following small molecule perturbation
Measurement: gene expression by L1000 assay

Increased expression (190):
RB1, SDHB, ARMC1, CCNG1, POLR2K, SPON1, NDUFV2, UBR5, MRPL13, FKBP3, RCN2, SMIM8, GNAI3, PSMA3, ELOC, SIAH1, NDUFS1, SPIN1, AP1S2, FRMD4B, C11orf58, RPS27L, PSMG1, RIDA, MFF,
FZD6, ADH1B, MTDH, ZNF277, ZC2HC1A, RNF139, TMEM50A, HIGD1A, CYB5B, MMD, EBAG9, FKTN, RRAS2, THOC7, MOXD1, UBA3, ARPC5, OSBPL9, SH3PXD2A, CALD1, CHMP1B, NTAQ1, PLPPR4, AKAP11, PRKRA,
ATP5MC3, SNRPB2, CRYZ, NEK7, GSTA4, CSNK1G3, TSPAN3, OGG1, SYPL1, SDHD, ACTB, RAB1A, UBE2V2, COX5A, CLDND1, ATP10A, AOPEP, PPA1, TSPAN6, MCM4, CEPT1, CLIC4, RBBP4, ACYP1, SPTSSA,
MRPS28, DYNC1I2, CCDC69, ACTR2, TWSG1, WDR91, EIF3M, IFNGR1, MRPL33, NR6A1, SEPTIN8, COPS5, SUCLA2, YIPF5, SMNDC1, CDKN3, TMED10, TMX1, RNF19A, MTR, SLC19A4P, BPNT2, PHF20L1, DLD, SPCS1,
DCK, LYPLA1, RC3H2, SEC23A, FAT4, TM2D1, KPNA3, SEM1, GGH, RPS7, CTNNAL1, RAB2A, SELENOP, RAB14, AZIN1, TMEM230, PDCD10, MDH1, NKTR, SAMD9, EEF1B2, TPGS2, EAPP, VAMP7, MOB4,
C7, DMAC2L, EMC2, HNRNPK, ZNF706, TRAPPC10, PSMD6, MAB21L2, RPL26L1, GMNN, FILIP1L, USP33, FBXO9, DCPH1, CNIH1, SUCLG2, PSMA1, TNPO2, RASSF2, CNIH4, SELENOT, COX6C, IBA57, CDKL2, RPRD1A,
CHD9, PCNA, MYRF, WWC2, UBE2B, VAPB, MFN1, MGAT2, RDX, MCC, TRAM1, RABGAP1, ZDHHC13, PRKDC, NPY, MAT2B, TAF2, ZBTB1, TASOR, ATP5PF, DNAJA2, SLC25A32, TOMM22, RBBP8, STAU2,
PBK, RPS16, ROCK1, EMC7, E2F5, PARVA, SP100, DARS1, PTGER3, RAB9A, KCNJ8, PPP2CA, SS18, EEF1E1, TRIM22

Decreased expression (162):
PYCR1, UBE2L3, COPZ1, MAN1B1, VPS50, YWHAH-AS1, QSOX1, TOR3A, WRAP53, PIMREG, ZBTB17, S100A8, TPD52L2, CKAP4, GRIN2B, NUCB1, P3H2, PRR5, TBC1D30, SEMA3E, MMP20, IFT122, HEXA, GTPBP1, EXOC3,
SYCE1L, CFAP43, GAK, SIX2, PLBD1, ARHGAP21, TEX41, SPECC1L, CHST10, RNF40, AAR2, GNAT3, BRS3, PGAP3, TNFRSF25, APP, C1orf21, MAGIX, RAB26, ARFGAP3, CLCN4, LPCAT1, ABCC8, DDI2, SMAD5-AS1,
ECEL1, REPS2, ZIC3, MGAT4C, ERLIN1, TP53I11, TMEM51, THPO, TUBGCP2, S100A12, TRHDE, TJAP1, DGCR8, FOXM1, DVL2, NPRL3, TNFSF13, EFHD2, OGFOD2, KPNA6, TWNK, BTRC, HGS, TEAD4, SPSB3,
ASCC2, LYPLA2, RAB36, HSPBP1, POLR2A, CRELD2, ABHD17A, HRH4, UBXN6, REX1BD, ZNF263, PYHIN1, AQP3, TMED3, PLOD1, EMC1, KCNJ3, TSPAN9, FOSL1, PLAUR, CENPBD2P, MRM3, DHFRP3, DMP1, ZNF408,
PITPNC1, KLRF1, WDR45, TULP2, KLF11, CLSTN1, CD63, ZNF674, SF3A3, NSUN7, NAA60, AZU1, ARSB, RCC1L, CEACAM8, TNP2, TMBIM6, SRRT, INTS15, DCTN5, SEZ6L, MCM5, B3GALT5, EIF3B, CCL5,
PRG2, MC3R, S100A9, ATG101, AIRIM, KSR1, SEMG1, GAS6, PPM1E, BANP, UPK1A, GALR3, EIF3L, CSTF2, IL1RAPL1, LASP1, KCNE1, MTRF1L, C11orf68, USH2A, HK1, GPX5, H3C1, H1-10, KCNH1,
SLC9A1, TBL3, GNRHR, ADGRV1, GABRA6, RBM28, ARHGAP25, CBLN1, ZNF287, NRSN2, FSTL4, TMEM109
